Gene list: Carvedilol-2000 mg/kg in Corn Oil-Rat-Liver-1d
Species: Rattus norvegicus
Database: Enrichr library DrugMatrix
Set type: genes differentially expressed in rat or human cells and tissues after a compound
Resource: https://ntp.niehs.nih.gov/drugmatrix/

Up-regulated or higher (315):
Acaa1b, Acadl, Acads, Acadvl, Acox1, Acsl4, Adh1c, Adora3, Ahcy, Akr1a1, Akr1c14, Alcam, Aldh3a2, Amfr, Amigo3, Aph1a, Apoe, Araf, Arf4, Arf5, Arhgap8, Arhgef7, Asgr2, Aspg, Atp5f1a,
Atp5f1d, Atp5mc1, Atp5mc3, Atp5pb, Azgp1, Azi2, Babam2, Bkgd, Bpnt1, Bsg, C18h18orf32, C3, C4bpa, C4bpb, C5l1, C9, Carhsp1, Cavin3, Cbs, Ccdc47, Cd14, Cd63, Cdc50a, CES5, Chst10,
Clu, Cmpk1, Copb2, Cope, Cox19, Cox7a2l, Cox7b, Cpn1, Creld2, Cxcl1, Cxxc5, Cyb5a, Cyp1a1, Cyp1a2, Cyp2c6, Cyp2e1, Cyp3a23-3a1, Cyp3a9, Cyp51, Cyp7a1, Dcxr, Decr1, Depp1, Dexi, Dgat2,
Dhrs11, Dnajc3, Dohh, Dpys, Eci3, Eef1b2, Eef2, Eif4a1, Eif5, Emc2, Emc3, Emc6, Erp29, Esd, F5, Fahd1, Fbp1, Fetub, Fgb, Fkbp11, Fmo5, Fzd5, Gabarap, Gbe1, Gcgr,
Gck, Gda, Gdf15, Gnmt, Gnpnat1, Grhpr, Grpel1, Gsta2, Gsta3, Gys2, Haao, Havcr1, Hmga2, Hmgcs1, Hp, Hpn, Hprt1, Hspa5, Hspa8, Hspb8, Hspe1, Iah1, Ibsp, Icam1, Idi1,
Il33, Inhbe, Ip6k1, Isca2, Itih4, Jak3, Kdelr1, Kdelr2, Khk, Kmt2b, Lamp1, Lamp2, Larp4b, Lcat, Lcn2, Ldha, Lrp1, Lurap1l, Macrod1, Mag, Mal2, Manf, Map2k5, Marchf6, Mat1a,
Mgat2, Mkln1, Mmp2, Mpc1, Mpnd, Mrpl32, Msrb1, Mtarc2, Mvk, Napa, Ndufa5, Ndufb11, Ndufb5, Ndufb8, Nedd4, Nek6, Nherf1, Nlgn2, Nop9, Nptxr, Nqo1, Nr0b2, Nrbp2, Nubp1, Oplah,
Orai1, Orm1, Osgep, Pbld1, Pccb, Pcmtd2, Pcsk7, Pdia3, Pecr, Pex5, Pfdn1, Pgrmc1, Phlda3, Pitpnb, Pklr, Plcg1, Pmpca, Pnrc1, Polg2, Polr2i, Popdc2, Ppa1, Ppcs, Ppm1b, Ppp1cc,
Ppp2cb, Ppp4r3a, Prdx4, Prelid1, Prkar2a, Prodh1, Prodh2, Prxl2b, Psma1, Psma2, Psma4, Psma5, Psma6, Psmb3, Psmb4, Psmc2, Psmc4, Psmd12, Psmd2, Psmd6, Psme1, Psme4, Pxmp4, Rab11a, Rab17,
Rab5if, Rbis, Rbm3, Rdh5, Retsat, RGD1309362, Rnd2, Rnf10, Rnf130, Rnh1, Rpl10a, Rpl12, Rpl23, Rpl39, Rps11, Rps15, Rps20, Rps6, Rtcb, Sar1b, Sars1, Sccpdh, Sdf4, Sdhb, Sec22b,
Selenbp1, Selenof, Selenop, Sephs2, Septin9, Serf2, Serp1, Serpina10, Serpina11, Serpina3n, Serping1, Sert1, Shfl, Slc22a1, Slc37a4, Slc44a4, Slco2b1, Smad5, Smpd1, Snrnp25, Snw1, Son, Sorbs2, Srd5a1, Srrm2,
Ssna1, Stap2, Stat2, Stat3, Sult1e1, Swi5, Sypl1, Tacr1, Tars1, Tbca, Tfrc, Timm8a1, Tm4sf4, Tm9sf2, Tmed7, Tmem134, Tmem14c, Tmem176a, Tmem223, Tprg1l, Tpsb2, Tpt1, Tsku, Txndc15, Ube2g2,
Ubl3, Ubl4a, Ubqln1, Ubxn6, UGT1A6, Ugt2b15, Uqcrc2, Urod, Usf2, Uso1, Wbp1l, Wbp2, Xylb, Ywhag, Zfp598

Down-regulated or lower (285):
Aadat, Abcb11, Abcc2, Abcc6, Abhd14b, Abi1, Acaa2, Acadm, Acat1, Acly, Acox2, Acp2, Acsl1, Adi1, Adss2, Adtrp, Aif1, Akr7a3, Alad, Alb, Aldh6a1, Anapc11, Ang, Anp32a, Apoa1,
Apoa2, Apoa5, Apoc1, As3mt, Asic3, Atp5mc2, Atp6ap2, Avpr1a, Baat, Banf1, Bckdhb, Bri3, Bzw1, C1qa, C1qb, C1qc, C5h1orf50, Ca3, Calm2, Ccl22, Ccl6, Cd302, Cd74, Cd8b, Cdh1,
Cdh17, Cdip1, Cdo1, Cebpa, Cela1, Cept1, Ces1c, Cfi, Chtopl1, Churc1, Cib2, Cisd1, Clec4f, Clta, Cltc, Cmbl, Col18a1, Col4a1, Comt, Cops9, Cpb2, Cpped1, Cpq, Cpt1a, Crem,
Crot, Crym, Csad, Cth, Cxcl12, Cyp2c11, Cyp2c22, Cyp2f4, Cyp3a18, Cyp4f6, Ddc, Ddx6, Dhtkd1, Dio1, Dus1l, Dynlt3, Ebp, Echdc1, Echdc2, Egfr, Eif2s1, Enpp2, Ephx1, Ephx2, F10,
Fabp1, Fabp7, Fads1, Fads2, Fasn, Fbxo9, Fbxw5, Fcna, Fdft1, Flna, Fmo1, Ftcd, Fth1, G6pc1, Gamt, Gars1, Gc, Gckr, Ghdc, Gjb1, Gk, Gstt3, Hacl1, Hadh, Hao2,
Herpud1, Hif1a, Hint3, Hnrnpk, Hnrnpm, Hrg, Hsd17b2, Hsd17b6, HSD3B, Ifngr1, Il1rap, Insig2, Insyn1, Ipo7, Itih3, Katnbl1, Kcna2, Pnp, Kynu, Ldhal1, Lgals8, Lias, Lipc, LOC100910973, LOC120101643,
LOC302085, LOC682398, Lrp6, Lrpprc, Macroh2a1, Maob, Mdh2, Me1, Mgat4b, Mgst1, Mif, Mrfap1, Mrpl15, Mrps23, Mrps5, Msmo1, Mtarc1, Nipsnap3a, Nit2, Nnt, Npm1, Nr3c1, Nrep, Nsdhl, Nt5e,
Olr59, Osgin1, Otc, P4hb, Pacc1, Pawr, Pck1, Pfkfb1, Pgam1, Pgrmc2, Pigr, Plekhb1, Plg, Pmvk, Pold4, Pon2, Ppp1r3c, Ppp2r5e, Prdx1, Prph, Psmg1, Ptgr1, Pts, Pyroxd2, Rab29,
Rbbp7, Rbm8a, Rbp1, Rcbtb2, Rdh11, Rdh7, RGD1561181, RGD1564906, RGD1565157, Rida, Rnase4, Rnf128, Rnls, Rpl10, Rpl29, Rpl6, Rps17, Rps3a, Rps8, Rrp7a, RT1-Da, Sc5d, Scarb1, Scp2, Sds,
Sec11a, Selenoi, Serpina3c, Serpina3m, Serpind1, Shmt2, Slc10a1, Slc22a7, Slc25a25, Slc25a30, Slc2a2, Slc39a8, Slc40a1, Slc6a13, Slpi, Sparc, Spcs3, Spon2, Spp2, Srsf5, Ssr2, Stac3, Steap3, Stmn1, Stmp1,
SULT1C1, Sult2a1, Sumo3, Tagln2, Tcp1, Tgoln2, Thtpa, Timm13, Tmbim6, Tmed9, Tmem205, Tmem254, Tmem256, Tmem50a, Tmem97, Tram1, Trap1, Tsc22d1, Tubb4b, Txnip, Tyrobp, Ube2b, Ugdh, Ugp2, Upb1,
Uqcrh, Use1, Vkorc1, Vps25, Vps51, Vtn, Wfdc2, Yipf1, Zfp36, Zfp36l1
